Organism: Homo sapiens
Source: Enrichr library L1000 Kinase and GPCR Perturbations
Set type: genes differentially expressed after knockdown, knockout, mutation or overexpression of the named gene
Resource: https://clue.io/

Up-regulated or higher (300):
ACTN3, ADAM18, ADAMDEC1, ADAMTS20, ADCYAP1R1, AIM2, AKAP3, ALDOC, ALKBH1, ALMS1, ANXA10, AOC4P, APBB1IP, APIP, ARHGEF15, ARMC8, ARSD, ASB4, ASMTL-AS1, ATF7IP, ATP1A2, BBS7, BCO1, BLZF1, BORCS8,
BRD7P3, BRF1, BTC, BTF3, C1orf54, C5AR2, CA5A, CAAP1, CAB39L, CASP6, CAT, CCDC33, CCT8, CCZ1B, CD84, CDADC1, CDH4, CDKL1, CELP, CENPO, CHMP5, CLCNKB, CLTCL1, CNGB3, CNKSR2,
CNOT2, CNOT4, COA4, CRX, CSN2, CSNK1D, DAAM1, DELEC1, DIP2A, DKFZP547G183, DLGAP2, DLX6, DMC1, DMPK, DOC2A, DRD1, DRD4, DTNA, DUX4L8, DYNC2I1, EDN2, ELAC1, ESRRB, ETV6, EXOSC2,
FAM224A, FGF2, FGF22, FLJ11292, FOLR3, FOXB1, FOXP3, FRMPD4, FSTL4, FYN, FZD8, GABRG2, GALR1, GAPDH, GFRA1, GH2, GINS3, GLI2, GLP1R, GNAO1, GOLGA6A, GPR32, GPR4, GPR6, GPR85,
GPX5, GRIA3, GRIK3, GRTP1, GTF2F2, H2AC15, H3C6, H4C13, HAP1, HAUS6, HDC, HEXA-AS1, HNRNPC, HOXA11, HOXA6, HP, HRH4, HYAL4, HYDIN, HYI, IFNA6, IFRD1, IGF2-AS, IL15RA, INTS1,
JAK3, KCNG2, KCNH1, KDM8, KLF17P1, KLHL21, KLHL29, KTN1, LARP7, LCOR, LFNG, LOC100130331, LOC100294145, LOC254896, LRCH1, LRRC19, LUM, LY6G6E, MACF1, MAD1L1, MAG, MAGIX, MAPK11, MAPK8IP3, MATN1,
MMACHC, MOGAT2, MORC3, MRPL41, MTF2, MTMR10, MTNR1B, MTRF1L, MYO15A, MYT1L, NAP1L2, NCKAP1, NDUFAF7, NFATC2IP, NOS2, NPY2R, NR2E1, NR3C2, NR5A1, NRSN2, NSUN7, NXF2, OBI1, OCLM, OR2H2,
OR3A1, OR6A2, OR7C1, PADI2, PCCA, PCDH11X, PCDH11Y, PCNX4, PDE12, PDE6A, PDGFD, PEX16, PEX5L, PGR, PIK3C3, PITX2, PLA2G2E, PLAAT2, PLIN2, PNMT, POMC, POU4F3, PPY2P, PRDM10, PRDM11,
PRKD1, PRMT8, PRO2964, PSG6, PSPH, QTGAL, RAB11B, RAC3, RBM12B-AS1, RBM26, RCAN1, REN, RFC1, RFPL1S, RFX3, RGP1, RGS5, RNASE1, RNF170, RNF32, RPA4, RPE, RPL7, RPS2P45, RPS3A,
RPS6, RSF1, RUNX2, RYR3, S1PR5, SCIN, SEC14L4, SGTA, SH3BGR, SIGLEC8, SIRT5, SLC16A8, SLC4A5, SLC52A1, SLC6A9, SLCO1B1, SMAD4, SMC6, SMIM2, SNTB2, SNX5, SOX1, SOX17, SPAG11A, SPAG8,
SPICE1, SSUH2, ST3GAL1, STEEP1, STRN, SYN3, SYNM, SYT5, TAPT1, TAS2R14, TAS2R7, TBX1, TBX6, TEFM, TEX12, TGFB2, THAP10, TIAM2, TMEM177, TNNI3K, TNP2, TPI1, TPM4, TRDMT1, TRIB3,
TRPC7, TSHZ2, TTLL5, UBQLN4, UNC13A, UPF1, USB1, VEZT, VSX1, WNT2B, WRNIP1, WSCD2, YIPF4, ZBED4, ZC3H7B, ZFHX2, ZNF155, ZNF160, ZNF214, ZNF221, ZNF362, ZNF471, ZNF493, ZNF721, ZXDB

Down-regulated or lower (300):
ABI2, ABLIM3, ACAD10, ACSF2, ACTL7B, AFG2B, AGBL5, ALKBH4, ANKRD34C, ANTXR1, ANXA2P1, ARAF, ARFRP1, ARL8B, ARMC9, ARSB, ASIC4, ASTE1, ATG13, ATP1A3, AUNIP, AVPR1B, B3GNT1, BAG6, BBLN,
BBS4, BCL10, BFSP1, BIRC5, BLMH, BMP1, BNIP1, BRD1, BRD7, BRWD1, BST1, BTK, C14orf93, C1orf159, C2orf72, C3orf36, CACNG1, CALU, CAMTA2, CBR1, CCL13, CCR10, CCSER2, CD160, CD37,
CDC25C, CDHR2, CDV3, CENPE, CEP112, CFAP70, CHCHD3, CHRM4, CHST3, CIC, CIZ1, CLDN15, CLDN16, CLUL1, CNTN6, COL7A1, COLQ, COPG1, CPS1-IT1, CPT1A, CRTAP, CRTC1, CSNK1G1, CST8, CTSL,
CYP20A1, CYP3A43, CYREN, CYTH1, DBN1, DDX41, DIAPH2, DNAJB12, DNASE1L1, DNASE1L2, DOCK2, DPF2, DUS1L, DUX1, EBP, EDAR, EIF5B, ELF3, EML2, EN2, ENG, EPB41L1, EZH1, F12, FAM162A,
FAM168A, FAM66D, FANCC, FBXL2, FEN1, FZD7, G6PD, GBA1LP, GORASP2, GPRC5C, GRAMD4, GRK2, GSTCD, GSTM2, GTF3C2, H2AC14, HEXB, HIPK1, HK1, HOXB6, HOXB8, IDH3G, IDS, IMPG2, INAVA,
INTS14, ITGB5, KANK2, KARS1, KDM4D, KIAA0319L, KIF18A, KLF5, KLHL28, KYAT1, LDB2, LEF1, LEPROTL1, LIG3, LILRB2, LILRB3, MACROH2A1, MANBA, MAP2K6, MAPRE3, MARCKSL1, MATK, MBOAT7, METTL13, METTL2B,
MEX3D, MGMT, MICU1, MKS1, MNX1, MOB4, MOSPD3, MPHOSPH10, MUC1, MUS81, MYO1F, NAA60, NBR1, NCKAP1L, NDN, NDRG3, NDUFS1, NFX1, NIPBL, NIPSNAP1, NOX5, NPDC1, NPTXR, NT5DC2, NUDT13,
OSGEPL1, OSM, PACS2, PARP4, PCBP3, PCYOX1, PDE11A, PEX10, PFKM, PIMREG, PLAUR, PLCG1, PNMA2, POGLUT1, POLR2J2, POT1, PRKD2, PRR3, PRSS21, PSMB6, PSMB7, PSMC3IP, PSMD7, PTPN6, PXMP4,
RABGGTA, RABIF, RAP1B, RBM4B, RECQL5, RHOD, RPL24, RPL28, RPL3, RPL7A, RPS10, RPS15, RPS6KB2, RPS8, RTCB, S100A13, SAGE1, SAP30L, SCARA3, SCNN1G, SEC24C, SH3BP1, SLC11A2, SLC24A1, SLC30A5,
SLC31A1, SLC35E3, SLC35F5, SLC37A4, SLC4A2, SLC5A5, SLC68A1, SLC7A8, SLC9A1, SMG6, SMURF1, SNRNP35, SNX4, SPAG5, SPHK1, SPIB, SPN, SPOUT1, SPRING1, SPSB3, SRP19, SSX3, STAT2, STEAP1, STK17B,
STOML2, STRA6, STRADA, STX2, STYXL1, SUPT20H, SYDE1, TAPBP, TBC1D13, TBXAS1, TCL1A, TCP10L3, TCTN3, TEX261, TGFBRAP1, THOC5, TIMCC, TMEM185B, TMEM187, TOP3A, TRAFD1, TRAK2, TRAP1, TRIM33, TRIM48,
TRIOBP, TROAP, TWF2, UBE4A, UBOX5, UCN, UCP2, URI1, USP36, VAMP4, WDR45B, WDR55, WFS1, WNT8B, ZBTB14, ZDHHC3, ZDHHC6, ZFPL1, ZMYM3, ZNF142, ZNF428, ZNF609, ZNF768, ZNF787, ZNF813

Gene set: PRKX knockdown 96h A549
